# SNAPC4

Organism: Homo sapiens
Source: Harmonizome dataset CM4AI KOLF21J CRISPRi Gene Perturbation Atlas
Set type: gene perturbation
Association: gene-gene perturbation associations by differential expression of gene A following perturbation of gene B
Measurement: gene expression by RNA-seq

small nuclear RNA activating complex, polypeptide 4, 190kDa.  (NCBI Entrez Gene Database, 6621)

Increased expression (234):
DKK1, COL17A1, ABCC9, SLFN12L, IRF4, BIN2, SLC22A16, CD177, TDRD6, GUCY2F, SPMIP10, COMP, OR2AT4, IL9R, PIK3C2G, POU3F2, VIT, MAGEB17, IFIT1B, CLEC2A, CACNG3, GALP, RNF39, ERVV-2, EXTL1,
PADI3, PRELP, GPR22, CASP4, OR10A2, GYPB, LRRC56, DAPP1, HBA1, OLIG2, ZNF716, GABRA4, FABP4, OXCT2, COPZ2, NPIPA8, BMP3, CLEC14A, ASGR2, LEP, CHRNB3, SPON2, ANKK1, FABP12, KCNE2,
PECAM1, ARSF, UBE2U, ABCG5, TMEM71, ARPP21, OCM2, SMIM5, TECTB, HORMAD1, TAS2R39, FMO2, SLC2A9, APOBEC3H, SLC25A2, WNT16, ZNF441, OSTN, FAM107A, MOV10L1, RHCG, SPI1, TEKTL1, MEIOSIN, TMEM271,
PNMA8B, CES4A, GBP6, UNC93A, ROPN1L, CLDN16, LRRC72, SAA2, SAA4, TNFRSF13B, DNAJC5B, ASB15, SLC6A1, LIPN, SCN2B, IGFL2, KLRK1, MAGEA8, GJA5, RAET1E, GLP2R, C1QL3, SLC9A2, TMCO2, UROC1,
PIK3CG, CCR6, LIPJ, FAM153A, CD163, IL17REL, MAP3K19, GOLGA6B, TSPAN19, SLC6A13, HUS1B, PCDHGA3, PRR23A, VWA7, CLRN2, AQP7, KCNK7, ABCG8, KCNF1, HAMP, CST7, UBQLN3, RSPH10B2, THTPA, DHH,
SST, MUC7, GCGR, TSPAN16, GPR150, SERPINB7, SERPINB3, WNT4, AGXT, GOLGA8J, PSG3, IDI2, ITGB3, OR52E5, AGAP2, CYP4X1, PRSS33, OTOP1, GPR62, PRTN3, NLRC3, APOH, DNAJC22, FUT6, IFITM10,
TSSK1B, CHRM1, PATE1, RERGL, RTN4RL1, TGM1, GABRG1, FOXP3, AMDHD1, ANGPTL5, ITLN1, DKK2, PAGE2B, SNAI2, FCN1, CCDC87, MMP10, GATAD2B, H2BC11, NDUFAF7, PPIC, TMEM38A, PIP5K1B, ADPRHL1, SH3D19,
MARK4, RTKN, KCNQ5, STAB1, GPR171, TSC22D2, SYNPO2L, ACSL6, NR1D1, KIAA2012, SPDYE16, KLF4, CHRNB1, TMSB4X, NTHL1, RHEB, RBM7, CORO2A, WSB2, MFF, TEX19, F3, CAMLG, CRB3, ARHGAP19,
RSAD1, DUS1L, ART5, CNIH4, DENND2D, PFDN1, PNMA1, RELT, ITGAV, SPDYE5, PRKAR2B, USP9X, EXT1, EDRF1, MARK1, FLRT1, SCP2, KCNK5, ARHGEF11, MFSD2B, GLDC, DOLPP1, IFT70A, FAM133A, RCN2,
ARHGEF18, CTPS1, OAT, COPB1, LDLRAP1, HMOX2, STEAP1B, PTPN5, ABHD13

Decreased expression (81):
- KCTD19 (potassium channel tetramerization domain containing 19)
- PLEKHN1 (pleckstrin homology domain containing N1)
- CHL1 (cell adhesion molecule L1 like)
- IFIH1 (interferon induced with helicase C domain 1)
- STKLD1 (serine/threonine kinase like domain containing 1)
- DNAAF19 (dynein axonemal assembly factor 19)
- TMEM150B (transmembrane protein 150B)
- CYP4Z1 (cytochrome P450 family 4 subfamily Z member 1)
- PPBP (pro-platelet basic protein)
- SERPINE3 (serpin family E member 3)
- ART1 (ADP-ribosyltransferase 1)
- RASA4B (RAS p21 protein activator 4B)
- TRAF3IP3 (TRAF3 interacting protein 3)
- F2 (coagulation factor II, thrombin)
- HAS1 (hyaluronan synthase 1)
- NT5E (5'-nucleotidase ecto)
- KLHL35 (kelch like family member 35)
- IZUMO1 (izumo sperm-oocyte fusion 1)
- GDA (guanine deaminase)
- DRC1 (dynein regulatory complex subunit 1)
- SPATA16 (spermatogenesis associated 16)
- YIPF7 (Yip1 domain family member 7)
- NUDT18 (nudix hydrolase 18)
- ANO3 (anoctamin 3)
- ARMC12 (armadillo repeat containing 12)
- HCLS1 (hematopoietic cell-specific Lyn substrate 1)
- CPA2 (carboxypeptidase A2)
- NR1I3 (nuclear receptor subfamily 1 group I member 3)
- DPRX (divergent-paired related homeobox)
- ZNF703 (zinc finger protein 703)
- C6orf52 (chromosome 6 open reading frame 52)
- HMX2 (H6 family homeobox 2)
- BMP2 (bone morphogenetic protein 2)
- PLEKHM3 (pleckstrin homology domain containing M3)
- PDE6G (phosphodiesterase 6G)
- PPP1R42 (protein phosphatase 1 regulatory subunit 42)
- PBDC1 (polysaccharide biosynthesis domain containing 1)
- SGO1 (shugoshin 1)
- TNFAIP6 (TNF alpha induced protein 6)
- PPP1R18 (protein phosphatase 1 regulatory subunit 18)
- TGFBR3 (transforming growth factor beta receptor 3)
- NUFIP2 (nuclear FMR1 interacting protein 2)
- ABCC8 (ATP binding cassette subfamily C member 8)
- TIGD2 (tigger transposable element derived 2)
- PARD6G (par-6 family cell polarity regulator gamma)
- SMAD2 (SMAD family member 2)
- NSUN6 (NOP2/Sun RNA methyltransferase 6)
- SLC25A53 (solute carrier family 25 member 53)
- TDG (thymine DNA glycosylase)
- AGBL2 (AGBL carboxypeptidase 2)
- C17orf100 (chromosome 17 open reading frame 100)
- ALK (ALK receptor tyrosine kinase)
- PLA2G4B (phospholipase A2 group IVB)
- OSBPL7 (oxysterol binding protein like 7)
- ABCC3 (ATP binding cassette subfamily C member 3)
- RAI2 (retinoic acid induced 2)
- SLC46A1 (solute carrier family 46 member 1)
- DHDH (dihydrodiol dehydrogenase)
- ADGRD2 (adhesion G protein-coupled receptor D2)
- CD164L2 (CD164 molecule like 2)
- MRAP (melanocortin 2 receptor accessory protein)
- BICD2 (BICD cargo adaptor 2)
- SNX29 (sorting nexin 29)
- SLC35D1 (solute carrier family 35 member D1)
- TCF4 (transcription factor 4)
- BCAS3 (BCAS3 microtubule associated cell migration factor)
- FXR1 (FMR1 autosomal homolog 1)
- ZNF212 (zinc finger protein 212)
- CNFN (cornifelin)
- CCL26 (C-C motif chemokine ligand 26)
- ALG6 (ALG6 alpha-1,3-glucosyltransferase)
- NEMP1 (nuclear envelope integral membrane protein 1)
- ICA1L (islet cell autoantigen 1 like)
- IRAG1 (inositol 1,4,5-triphosphate receptor associated 1)
- KLHL26 (kelch like family member 26)
- CD2BP2 (CD2 cytoplasmic tail binding protein 2)
- SPAG5 (sperm associated antigen 5)
- AJUBA (ajuba LIM protein)
- GIPR (gastric inhibitory polypeptide receptor)
- NAA38 (N-alpha-acetyltransferase 38, NatC auxiliary subunit)
- EIF4G3 (eukaryotic translation initiation factor 4 gamma 3)
